Organism: Homo sapiens
Source: Enrichr library L1000 Kinase and GPCR Perturbations
Set type: genes differentially expressed after knockdown, knockout, mutation or overexpression of the named gene
Resource: https://clue.io/

Up-regulated or higher (299):
AAMP AANAT ABCA4 ABHD6 ACTL6B ADCY10 ADGRE3 ADH7 AFF2 AFG2B AMPD2 ANKMY1 ARSD ATG4B ATN1 ATXN8OS B3GALT1 BARX1 BEND5 BRS3 BSN BTBD18 C13ORF41 C2CD2L C3orf36
C5AR2 CABP1 CACNA1C CACNA1G CACNG2 CACNG5 CCDC121 CCDC82 CCR8 CD209 CDH8 CDH9 CDK5R1 CDX2 CHRNA10 CHRNB4 CLEC4M CLSPN CNTN5 CRHR1 CRYBB2P1 CSF2 CXXC4 CYLC1 DCAF13
DCAF4 DCAF7 DDX42 DHX34 DIAPH2-AS1 DLG4 DOK2 DOT1L DRC11 DTX3 EPS15L1 EXOC6B F2RL2 FAH FAM204A FAM234B FASTKD2 FASTKD4 FBXO41 FBXW10B FCGR1A FEZF2 FLAD1 FMO6P FN3K
FOXJ2 FSCN2 GAS8-AS1 GCKR GDAP1L1 GFM1 GHSR GJA5 GJA9 GNAT1 GOLGA8G GP5 GPR157 GPR32 GPR45 GPR75 GRM5 GYPE H3C1 H4C2 HCG4B HCRTR2 HERC2P3 HIC1 HLA-DMA
HLA-DRB6 HNRNPA3P1 HOXA2 HOXB8 HPS1 HR44 HRK HS3ST3B1 HTR1E HTRA2 IFNA10 IFNA16 IFNA2 IFNA5 IFNA7 IFNW1 IGH IGSF9B IKZF1 INPP5B IQSEC3 JAK3 KCNA10 KCNV1 KIAA1654
KIR2DS1 KLRA1P KXD1 LATS1 LCOR LEFTY2 LGALS13 LHCGR LILRA5 LIMK1 LIN7B LINC00474 LOC100093698 LOC100130331 LOC100130354 LOC100131532 LOC257152 LOC441601 LOC729799 LPCAT3 LY6H LYPLA2 MAGEB4 MAGEL2 MAIP1
MAPK4 MAPKAPK5 MARK2 MAU2 MC3R MCF2 MGC4859 MIEF1 MIER2 MKRN7P MLNR MMP1 MMP27 MOCS3 MPIG6B MRM1 MYBBP1A NAT10 NCLN NDUFB8 NEU2 NFE2L2 NMBR NMT1 NOP2
NPHP1 NPY2R NT5M OPRK1 OR1E1 OR1G1 OR2B2 OR2J2 OR2J3 OR2W1 OR5I1 OR7A10 OR7C1 OR7E24 OTOF PCDHA6 PCDHGA9 PDCD6 PDE12 PDE3A PDE6A PDE6B PDE6C PDE6H PDZD7
PEX19 PEX5 PF4V1 PKDREJ PLEKHH3 PMCHL1 PPARD PPFIA3 PRELID3B PREX2 PRKCQ PRO2012 PRPH2 PTGER3 PTPRJ RAB3A RAB40A RAB40AL RAD21L1 RARB RARS2 RAVER2 RCVRN RNF114 RNF17
RPL7 RPL7A RPS10 RPS13 RPS14 RPS15 RPS24 RPS28 RREB1 RRH RRN3P1 RRP8 RUNX1 SAA3P SCAND2P SDK2 SHANK2 SHPK SIGLEC8 SIK2 SIKE1 SIX6 SLC1A2 SLC49A3 SLC4A1AP
SLC67A1-AS SMG7-AS1 SMG8 SMIM2 SPACA1 SPAM1 SUGP1 SUPT7L SYF2 SYNJ1 TAAR5 TAS2R13 TAS2R16 TAS2R8 TBX1 TECTA TEX15 TGFBRAP1 THPO TLL2 TLX2 TM2D1 TMEM238L TMEM70 TPT1
TRAV8-3 TRBC2 TRGV5 TRIM66 TRMT1 TRPC7 TTTY2 TUBG2 UBE2W UNC93A URB1 WDR3 WDR55 WNT2B XIAP ZBTB7A ZNF124 ZNF214 ZNF235 ZNF287 ZNF3 ZNF512B ZNF576 ZZEF1

Down-regulated or lower (300):
PPP2R3B, MTHFR, NUDT18, WSCD2, ARHGAP26, NUP214, TBC1D1, CATSPERG, ADAM20, TNP2, CREBBP, SPART, BRF1, PTPN21, PYGO1, CAMSAP1, CFAP70, PRR34, MGAT3, TUB, CAMKMT, ARHGEF10, WIPI2, RGS12, CPA2,
ZNF471, DZIP3, P2RX2, ZNF442, PGK2, CCDC33, ERCC4, GSN-AS1, FANCA, PLD1, HNRNPDL, IBA57, AKAP6, USP12, GUCA1B, RNF40, TEKT2, PIK3C3, TTC12, GEMIN7, GJA1, MADCAM1, GSG1, RIBC2, RMND5A,
COQ7, CHRNA4, FOXL1, IKBKB, RGS11, ASCL3, MNS1, PADI1, FGF6, CORO7, HTR4, COTL1, LRIT1, TUBA4B, PIN1P1, UBE2D4, RGR, PDE11A, SEC14L3, KRT35, CLDN11, TRIP11, BRAF, PHLDB1, TRAF2,
IQCK, ZNF821, MRTFA, ABHD8, ACTL7A, SCN5A, MPZ, DPYSL4, ABCC8, HTR5A, CHMP1A, CRHR2, CYCS, NOCT, NFX1, SPEF1, HNRNPR, TSKS, LENEP, PPP6R3, RXFP3, EXOG, HIVEP3, INKA2, CENPO,
DNAI2, PPP1R12B, RGS9, FAM76A, LOC100506469, LIG3, PRM1, NLRX1, OAZ3, RBP3, RFC1, RFX2, MORF4L1, C6orf47, ABCA7, FGF3, DRC8, UCP3, CST8, HOXC13, MCPH1, CHST3, FAM66D, TPSD1, VPS13C,
HTR1D, PDGFB, CDC25B, THAP9, CHRND, BICDL1, CYP2F1, PRKAR2A, DYNLT3, FBXO24, PBRM1, ALX4, LINC01711, OCLM, CTNNA3, SLC25A23, ACTL7B, CASZ1, TPM1, ST8SIA2, PNLIPRP1, KIR3DX1, TEX28, IL17RC, PSPN,
TRAIP, DNASE1L2, GPR31, FRMPD1, RASAL2, ELAC1, TESMIN, PUM1, PUF60, CELA2A, HABP4, NOP14-AS1, RASSF8, TRMT9B, CRACDL, PTEN, SNCG, RPS29, ZNF76, ZNF460, TUBB6, RERE, LDB3, TAB1, DKFZP434A062,
SPA17, MON2, SSX5, SFRP5, AZGP1P1, INO80D, BFSP2, INSL6, CPA4, FAM182B, FLJ13224, GDF15, MYO9B, BBS7, DAG1, LZTS3, EPB41L5, CCIN, NKX2-5, NME1, CHMP4A, JPT2, UBE2D1, NDST1, ONECUT2,
FHL5, CYP2D6, ELF2, PTENP1, ZNF688, LOC100287483, CEP112, OSGIN2, FKBP15, CLASP2, CDKL2, CRYBB3, SLC12A4, ATXN3, PKD2L1, TSSK2, EFCAB6, TLR6, AMELY, PKD2L2, TCP10L3, ZIC4, TBX4, ADM2, ITGB1,
BLVRA, CDC25C, TFG, CHRNA2, ATP6V0A2, HIRIP3, EPB41L4A, FNDC11, HDAC11, HFE, MTMR14, CFAP46, PLA2G3, DAPK2, RMND5B, CATSPERZ, PRSS23, P2RY1, RAX, CHST8, CCHCR1, ZC3H7B, DNAJB5, RECQL5, SCNN1G,
YIF1B, RAD54L2, ATG10, TULP2, IZUMO4, CCT8L2, POMT2, GFOD3P, MYH15, HTT, PRO2964, PPP2R2D, RBM12B-AS1, CDH15, ACHE, KDM4D, CCDC28B, LIMS2, USP2, NR6A1, MATR3, RFXAP, OPRL1, TADA3, POPDC2,
ECE1, TBL1Y, ARMC8, CTRC, ACRV1, C11orf16, CFAP74, MTNR1B, SETD2, ARR3, SH2B1, KLK15, CATSPERB, HROB, FANCC, TRIP4, OR7E156P, MYBPC3, ADRB1, FSTL4, RNF170, DCAF15, ABI2, ARF6, DRD2

Gene list: STK24 knockdown 96h A549
